EPN2
Homo sapiens, Harmonizome dataset CM4AI KOLF21J CRISPRi Gene Perturbation Atlas

epsin 2. This gene encodes a protein which interacts with clathrin and adaptor-related protein complex 2, alpha 1 subunit. The protein is found in a brain-derived clathrin-coated vesicle fraction and localizes to the peri-Golgi region and the cell periphery. The protein is thought to be involved in clathrin-mediated endocytosis. Alternate splicing of this gene results in multiple transcript variants encoding different isoforms. [provided by RefSeq, Jul 2008] (NCBI Entrez Gene Database, 22905)

Set type: gene perturbation
Association: gene-gene perturbation associations by differential expression of gene A following perturbation of gene B
Measurement: gene expression by RNA-seq

Increased expression (283):
VTN, FETUB, GFAP, SULT1A4, SLC30A4, FAM86B2, MYCT1, HCRTR2, PCDH8, NLRP10, TMEM217, ARRDC5, UBA7, MUC5B, LMO1, MS4A4A, DUXA, NPPC, ENTHD1, CABP4, FOXA1, OR2B6, PGBDF, TBX15, OSR2,
PROB1, PERM1, SMIM5, CD68, SULT6B1, MYO1G, ASGR2, SPHK1, CHRNB3, LOC105378220, FGF4, RHOJ, FXYD3, PITX3, OR6B1, OTX1, BMP3, CORO6, CPB1, F2, C8orf74, CCDC38, SOWAHB, NUDT18, SPINK14,
LRRC61, TREML1, B3GNT6, ATOH7, GJB5, NRG2, SLC5A7, CIMIP2C, TLE7, H2BC1, GBP2, PNLIPRP3, SPRR2A, PLCZ1, OR6F1, RSPH4A, ASB9, SCPPPQ1, XKR3, GRAP, TMEM275, PMIS2, PNMA6F, STRIT1, TNS1-AS1,
MAP3K4-AS1, C17orf114, C17orf113, LOC124902436, MINDY4B, TEX13D, H1-8, NOPCHAP1, CCN5, FAM107A, CCDC42, PRB2, CCIN, RAB44, ACTL8, DNAI2, PRB1, P2RY8, HNF4A, FER1L6, RNF17, AGTR1, ZACN, PCDHB10, KCNG2,
UGT2A1, PABPC1L2B, FMR1NB, C6, RBM46, NR0B1, CCR9, PRR4, MYOG, TBX3, ZAN, SIM2, PDE6A, CACNG3, KLF2, KIF4B, ZMYND15, LY6G6D, CHRNA6, PHOSPHO1, PRPH, HS3ST6, EPGN, CD177, IER5L,
DMRT1, CERKL, NUTM2A, PRRX1, ACSBG2, CTXN2, ALOX15B, PRR15L, G0S2, COMP, CBX8, BTNL2, AQP7, CALHM1, GML, CXCR2, CPSF4L, ERICH6B, PSKH2, KCNA6, ISL1, APOB, MUC13, CRHR1, IFNL4,
APBB1IP, PCDHGA4, ENTPD8, VTCN1, SLITRK2, PCDHAC2, GREM1, GFY, OR10G3, DEFB135, TGM6, TGM4, RGS8, PPP1R3G, PPP1R3C, C5orf46, LPA, TNMD, IL33, ART1, PF4V1, CCDC170, ZNF835, TMPRSS13, IBSP,
FANCI, LCP2, CHST5, FEV, AQP1, CTSS, BIN2, FOXP3, RERGL, LRRC38, SIGLEC11, ALLC, CLPSL1, HSBP1L1, OR2H2, MADCAM1, CD164L2, WDR31, FAM110A, WWOX, ENKD1, SRP72, DOCK1, PANO1, ASB14,
MT1F, SLC16A4, KIAA1328, KLRG2, KEL, EIF2S3, TIGD2, NDUFS8, GPC1, CCDC121, FAM209A, SLCO2B1, ZNF418, ZSCAN26, H1-3, BBOF1, POP4, IDH1, PLCD3, GNPDA1, CHST7, EXOSC2, PHPT1, FBXO24, FBXW11,
TMEM42, MYPOP, CYRIA, NRXN1, EIF1B, GBA2, HPN, IL1RAPL1, PRR5L, AFTPH, PRXL2A, MBOAT7, UST, SORBS2, SSBP2, NEB, PPP4R4, MRPL3, IGSF11, PEMT, KCNK17, SLC25A18, CAD, CLDN11, FAM110D,
BEX3, ADAP2, PCSK1, OTOGL, SPN, MUC6, DRD4, PPP2R2B, OAS3, LYG2, XIAP, CD52, OR2A14, TMEM268, GFM2, GOT2, ZNF2, MYDGF, PTPRR, COPB1, ELAC2, RASSF2, SUV39H1, NPIPB2, LYPD6B,
EPHA3, WDR88, KIAA1671, ST3GAL3, CRB2, ENDOV, GNG7, ADAMTS16

Decreased expression (135):
SLC36A1 HRC EBPL TTC12 FIGN CLDN4 SPSB1 SIRT4 ASB16 RNFT1 KDM4C C5orf34 SYT7 TRAM1L1 GARIN5A PAH ANKRD54 PCDHGB7 KCNK2 TSNAXIP1 CIITA C2CD2L NLRC4 CAPS ARHGEF15
GNG8 SGCZ TDRD6 KCNH3 CHRNB4 LRRC66 ADH6 EPN2 SYCP3 SSTR1 H4C12 FLRT3 SPAG4 TAPBPL OTOA NIBAN3 ACOT1 NAT2 SAMD11 MEIS2 HUS1B FAM167A ADAM8 TMEM61 BTK
JSRP1 ATP5MGL DCAF4L1 FMO1 PDCD11 NGF PRSS35 WARS2 PGGT1B RAD51C CACNA1E CSRNP1 USP31 KRABD2 MARCHF9 IL32 PAPPA2 HYKK RUNDC3B BMP8B MAGEL2 DEUP1 TIFA RPL27A ZNF488
YBX1 TCEANC RPS26 BCL2L10 KCNJ13 RCBTB1 CRTC3 NUP155 AGFG1 ZNF107 UBE2I SMAD3 RAPGEF6 MRPS24 LACTB2 PIGS NRIP3 CCDC97 ADGRG5 IDH3B EFHD1 ACVR2B ZBTB12 GOLPH3 ST6GAL1
DENND5A SFXN5 PTP4A2 AIF1 IDNK KCNH6 MAP3K6 RBL2 KCNK10 TTLL10 CCN2 PDGFB CCDC77 MRPL49 SMAD9 XRN2 CSAD KIDINS220 P4HTM RAB39B DNAH7 RGPD1 SLCO2A1 FSD1L PPP2R2C
NUP37 TMEM169 FAM222B TRANK1 MAN1B1 CDC42EP4 DISP3 NAT10 HAUS4 CAMK2D
